Sirt1 Neuromuscular Amyotrophic Lateral GSE106803 3
Mus musculus, Enrichr library RNAseq Automatic GEO Signatures Mouse

Study: GSE106803
Set type: genes differentially expressed between conditions of a GEO RNA-seq study

Up-regulated or higher (250):
A2m, Abca1, Adcy7, Adgre1, AI607873, Aif1, Akr1b8, Aldh1l2, Amotl1, Anxa3, Apobec1, Apoc2, Apoe, Aqp4, Arhgap25, Arhgef26, Arpc1b, Axl, B2m, Bcl2a1d, Blnk, Btk, C1qa, C1qb, C1qc,
C3, C4b, Ca5b, Capza1-ps1, Casp12, Cav2, Ccdc190, Ccl3, Ccl6, Ccn1, Ccnd1, Ccnd2, Cd180, Cd200r4, Cd244a, Cd300lb, Cd34, Cd37, Cd44, Cd48, Cd52, Cd53, Cd63, Cd68, Cd74,
Cd84, Cd9, Cela1, Ch25h, Chl1, Clec7a, Clu, Cmtm6, Cnn3, Col16a1, Col4a6, Crb2, Csf1, Csf1r, Csf2rb, Csf3r, Ctsa, Ctsb, Ctsc, Ctsd, Ctsh, Ctsl, Ctss, Ctsz, Cx3cr1,
Cybb, Cyth4, Dab2, Dbi, Dennd1c, Dhrs1, Dock2, Dock7, Eeig2, Emp1, Epsti1, Fabp7, Fcer1g, Fcgr1, Fcgr2b, Fcrl2, Fes, Fkbp9, Flnc, Fmnl3, Fmod, Ftl1, Fxyd1, Fyb1, Gadd45a,
Galnt15, Gfap, Gm2956, Gm8566, Gpnmb, Gpr183, Gpr34, Grn, Gsap, Gvin4, H2-D1, H2-K1, H2-Q4, H2-T23, Hck, Hcls1, Herc6, Hexa, Hexb, Hk2, Hk3, Hpgd, Hpgds, Icam1, Ifi204,
Igfbp5, Igsf6, Il10ra, Il13ra1, Irag2, Irf8, Itga5, Itga6, Itgam, Itgb2, Itgb5, Kcnj2, Klk6, Klrb1b, Lacc1, Lag3, Lair1, Lamp2, Laptm5, Lcp2, Lgals3bp, Lgals9, Lgi4, Lpl, Ltbr,
Lxn, Ly86, Lyn, Lyz2, Man2b1, Marcks, Mef2c, Met, Mmp12, Mob1a, Mpeg1, Msn, Msr1, Mt1, Mt2, Naip2, Naip6, Nckap1l, Ndst1, Nes, Nlrc5, Nnat, Nrp1, Olfml3, Or5v1b,
P4ha3, Parp3, Pdcd1, Pdlim4, Pdpn, Pik3ap1, Pik3cg, Plat, Plau, Pld4, Plek, Plin2, Plscr2, Ppl, Ppp1r18, Prdx6, Pros1, Psmb8, Ptpn6, Ptprc, Rasa4, Rbp1, Renbp, Rflna, Rgs20,
Rpl23a-ps3, S100a10, S100a4, S100a6, S1pr3, Samsn1, Sbno2, Sel1l3, Serpina3n, Serpinf2, Sgpl1, Spp1, Sh3bp2, Shisa5, Sirpa, Slamf7, Slamf9, Slc14a1, Slc16a2, Slc39a1, Slco2b1, Sp110, Spi1, Stat3, Tagln,
Tagln2, Tbxas1, Tent5c, Tgfbr1, Tgm1, Thbs2, Tlr13, Tlr8, Tm4sf1, Tmem100, Tmem176a, Tmem176b, Tmsb4x, Tnfrsf1a, Tpm4, Trem2, Trib1, Trim25, Trim30a, Trim30d, Tyrobp, Unc93b1, Vav1, Vim, Wfdc17

Down-regulated or lower (250):
4930432E11Rik, Abhd8, Abtb3, Acan, Acly, Acss2, Acvr1c, Adam19, Adam23, Add2, Agtpbp1, AI593442, Akap12, Ankrd35, Ano3, Anxa6, Ap3m1-ps, Apc2, Apln, Arhgap20, Armcx2, Asic1, Atl1, Atp1a3, Bahcc1,
BC035947, Bcan, Bcat1, Brsk1, Bsn, Btbd3, Cacna1c, Cacna1i, Cacna2d3, Cadm3, Calb2, Caln1, Camta2, Ccdc85c, Ccdc92, Cd24a, Cdh6, Cdr2, Cgnl1, Chodl, Chrna7, Clec2l, Clgn, Clvs1, Cpne6,
Crtac1, Ctxnd1, D430041D05Rik, Dffa, Dgkg, Dgkk, Dhcr24, Dlat, Dpysl5, Elapor2, Elovl4, Enpp1, Entpd3, Esyt1, Etl4, Fam227b, Fam78b, Fbxw7, Fdps, Fgf1, Fgf11, Fgf9, Fhod3, Frmpd3, Fsd1,
Galnt9, Gdf10, Gfm1, Gfod1, Gjd2, Gm10039, GM20499, Gm38393, Gm4204, Gm7340, Grid1, Grid2ip, Grin2a, Grin2d, Grin3b, Grm1, Grm3, Grm4, Hapln1, Has3, Hcn1, Hcn2, Heatr5b, Hecw1, Hhip,
Hipk4, Hmgcr, Hsd11b1, Hspa12a, Impdh1, Insig1, Isl2, Itih3, Kcnab1, Kcnc1, Kcnc3, Kcnc4, Kcng1, Kcng4, Kcnj14, Kcnk3, Kctd9, Kif3c, Kif5a, Kif5c, L3mbtl1, Lgr6, Lhx4, Lsm11, Lss,
Magi3, Maneal, Map1b, Map7d2, Mapk8ip2, Mcf2, Mcf2l, Mest, Mmp15, Mmp9, Mphosph8, mt-Nd1, mt-Nd2, mt-Nd4l, mt-Nd5, Mtus2, Myh14, Myoc, Mypop, Nat8f3, Ndst4, Necab3, Nefh, Nefl, Nefm,
Nell1, Nell2, Arc, Nos1, Npr3, Nrg1, Nsdhl, Nxpe3, Pakap, Paqr9, Parm1, Pcdhac2, Pcyt1b, Pde10a, Pde8b, Pgm2l1, Pgp, Pitpnc1, Plcb1, Pnma2, Polr3g, Ppfia3, Ppm1e, Prmt8, Ptprn2,
Pygm, Rab37, Rapgef5, Rasgrp2, Rbms3, Rgs11, Rgs4, Rgs7bp, Rhobtb2, Rrp12, Rspo2, Rtn2, Sarm1, Sc5d, Scd1, Scrt1, Scrt2, Sez6l, Sgpp2, Sgtb, Sh3bgr, Shank1, Slc10a4, Slc18a3, Slc25a25,
Slc35d3, Slc35f3, Slc5a7, Slc6a15, Slc7a10, Slc7a14, Slc8a3, Slco3a1, Slit2, Slitrk1, Slitrk4, Smim10l2a, Smim45, Sorcs3, Spire2, Spock1, Sptbn2, Sqle, Stip1, Stmn2, Susd2, Susd4, Sv2b, Sv2c, Syndig1l,
Syt2, Tbc1d4, Tenm2, Tesc, Tigar, Tlcd3b, Tln2, Tmem151b, Tpd52l1, Trhr, Trim2, Ttbk1, Ttll5, Tuba4a, Tubb3, Ube2o, Unc5a, Usp13, Usp31, Usp33, Vipr2, Vwa5b2, Vwa7, Ywhag, Zfp612
